# LJP006 BT20 3H-BMS-387032-10

Organism: Homo sapiens
Source: Enrichr library LINCS L1000 Chem Pert
Set type: genes differentially expressed after treatment with a drug or compound
Resource: https://clue.io/

Up-regulated or higher (27):
- AEBP1 (AE binding protein 1)
- CEACAM6 (CEA cell adhesion molecule 6)
- CFB (complement factor B)
- COMP (cartilage oligomeric matrix protein)
- CPS1 (carbamoyl-phosphate synthase 1)
- CRIP1 (cysteine rich protein 1)
- CSGALNACT1 (chondroitin sulfate N-acetylgalactosaminyltransferase 1)
- GOLM1 (golgi membrane protein 1)
- H1-0 (H1.0 linker histone)
- IFI6 (interferon alpha inducible protein 6)
- LAMP5 (lysosome associated membrane protein 5)
- LCN2 (lipocalin 2)
- NBEA (neurobeachin)
- NMU (neuromedin U)
- NNMT (nicotinamide N-methyltransferase)
- NREP (neuronal regeneration related protein)
- PIH1D1 (PIH1 domain containing 1)
- PLCB1 (phospholipase C beta 1)
- PON3 (paraoxonase 3)
- RUBCNL (rubicon like autophagy enhancer)
- SLC12A2 (solute carrier family 12 member 2)
- SLC39A8 (solute carrier family 39 member 8)
- SNAP25 (synaptosome associated protein 25)
- TCF4 (transcription factor 4)
- TCN1 (transcobalamin 1)
- TNFSF10 (TNF superfamily member 10)
- TPM4 (tropomyosin 4)

Down-regulated or lower (41):
- A2M (alpha-2-macroglobulin)
- ADM (adrenomedullin)
- AREG (amphiregulin)
- ATF3 (activating transcription factor 3)
- BAMBI (BMP and activin membrane bound inhibitor)
- CDKN1B (cyclin dependent kinase inhibitor 1B)
- CXCL13 (C-X-C motif chemokine ligand 13)
- DDIT4 (DNA damage inducible transcript 4)
- DUSP2 (dual specificity phosphatase 2)
- DUSP6 (dual specificity phosphatase 6)
- EPB41L3 (erythrocyte membrane protein band 4.1 like 3)
- GDF15 (growth differentiation factor 15)
- GPR137B (G protein-coupled receptor 137B)
- HERPUD1 (homocysteine inducible ER protein with ubiquitin like domain 1)
- IER3 (immediate early response 3)
- IER5 (immediate early response 5)
- IGFBP6 (insulin like growth factor binding protein 6)
- KLF4 (KLF transcription factor 4)
- LGALS3BP (galectin 3 binding protein)
- MAFF (MAF bZIP transcription factor F)
- MAL (mal, T cell differentiation protein (MAL blood group))
- MAT2A (methionine adenosyltransferase 2A)
- MATN2 (matrilin 2)
- MIR22HG (MIR22 host gene)
- MYC (MYC proto-oncogene, bHLH transcription factor)
- NELL2 (neural EGFL like 2)
- NFKBIA (NFKB inhibitor alpha)
- NRIP1 (nuclear receptor interacting protein 1)
- PHLDA1 (pleckstrin homology like domain family A member 1)
- PHLDA2 (pleckstrin homology like domain family A member 2)
- PLPP3 (phospholipid phosphatase 3)
- PRNP (prion protein (Kanno blood group))
- SGK1 (serum/glucocorticoid regulated kinase 1)
- SMAD3 (SMAD family member 3)
- SNAI2 (snail family transcriptional repressor 2)
- SPRED2 (sprouty related EVH1 domain containing 2)
- TIPARP (TCDD inducible poly(ADP-ribose) polymerase)
- UCHL1 (ubiquitin C-terminal hydrolase L1)
- ZFP36 (ZFP36 zinc finger CCCH-type)
- ZFP36L2 (ZFP36 like 2 zinc finger CCCH-type)
- ZIC1 (Zic family zinc finger 1)
